Organism: Mus musculus
Source: Enrichr library TF Perturbations Followed by Expression
Set type: genes differentially expressed after knockdown, knockout, mutation or overexpression of the named gene
Resource: http://www.ncbi.nlm.nih.gov/geo/

Up-regulated or higher (222):
Glrx3, Gcsh, Atl2, Ptprs, Elovl2, H2az1, Ppp1cb, Rpl35a, Meg3, Myl12b, Pcdh8, Polr2l, Id4, Mars1, Ezr, Flrt2, Dars1, Rps11, Dusp4, Ralyl, Rpl36al, H2az2, Rnd2, Lrrn3, Sumo3,
Bckdhb, Id2, Psmb4, Ldha, Spcs2, Smad4, Pdcd4, Gramd1c, Pxylp1, Crym, Sem1, Prnp, Elp2, Atp5f1b, Fam114a2, Chtop, P4hb, Atf4, Rtn1, Canx, Meis2, Wsb1, Ppid, Rps15a, Dbi,
Rad21, Tcfl5, Pgk1, Eif3b, Uba2, Lmo1, Stag3, Psmc4, Cnn3, Chrna7, Asns, Rpl27, Laptm4a, Sbk1, Slc15a2, Cox5a, Saraf, Tspan4, Tgif1, Bpnt2, Atp6v0c, Pgrmc1, Snrnp40, Tmed2, Bhlhe22,
Eif3a, App, Rps9, Aldoc, Tmco1, Rdx, Elavl2, Nars1, Mfge8, Neurog2, Casp8ap2, Cdk2ap1, Rnps1, Rpn1, Dct, Vbp1, Cst3, Cdkn1c, Gdpd1, Golga7, Ackr3, Ccny, Ptn, Hdac1, Emc10,
Sec61b, Hnrnpa2b1, Nipsnap3b, Insm1, Crlf2, H3f3b, Snrpf, Ndufa13, Snhg8, Lamp1, Sumo2, Lhx2, Rps13, Ppib, Naca, Rpl10a, Kdm3a, Tubb2b, Ahsp, Adk, Pcdh19, Pink1, Sarnp, Adamts1, Ubp1,
Ubxn2a, Plpp3, Coro2b, RPS4XP3, Arrdc3, Spcs1, Uqcrb, Chst1, Dnaja1, Actr3, Morf4l2, Atf7ip, Ddx4, Slc7a3, Slc39a11, Ccnb3, Fam32a, Fgfr3, Ddr1, Dnajb9, Tpi1, Rps28, Selenos, Dact1, Atp5mc3,
Fkbp1a, Slc7a5, Lmo4, Tcf4, Igfbpl1, Slc25a20, Iars1, Hadh, Hnrnpa3, Btf3, Rps24, Rps10, Ndufa12, Rps27l, Fstl5, Lrif1, Neo1, Plxna2, Neurod6, Nr2f1, Syt11, Dmrta2, Crabp1, Hnrnpll, Btg1,
Kidins220, Mtm1, Elovl5, Apex1, Rec8, Mdh2, Psat1, Ddx5, Mnd1, Cnr1, Serinc1, Lrpap1, Sh3bgrl, Tomm20, Dad1, Hnrnpk, Slc3a2, Rpl13a, Ssr3, Oat, Eif4g2, Gars1, Itm2b, Serinc5, Rps27a,
Trim17, Sema3c, Eef1e1, Cog1, Rpl11, Fau, Cenpc1, Sox2, Lrwd1, Map3k4, Syce2, Marcks, Lhfpl3, Abcg2, Odc1, Tasor, Tle1, Pgam1, Sox9, Ddx17, Mcfd2, Neurod1

Down-regulated or lower (287):
Abr, Abracl, Acat1, Actb, Actg1, Adamts3, ADSS, Ahcy, Akr1a1, Alcam, Anapc5, Ank3, Ap3s1, Aplp1, Arl3, Arl6ip5, Atp5f1a, Atp5f1e, Atp5mf, Atp5mk, Atp5pd, Atp5pf, Atp6v0d1, Auts2, Banf1,
Basp1, Bcl11a, Bcl11b, Bex2, Bex3, Bud31, C1qbp, Calm1, Calm2, Ccnd2, Cct4, Cd24a, Cdh4, Cdkn1b, Celf5, Cenpv, Chchd2, Ckb, Cks1b, Cks2, Clmp, Clstn2, Cmas, Cops9, Cox6a1,
Cox6b1, Cox7a2, Coxfa4, Crmp1, Csrp2, Ctbp1, Ctbp2, Ctnnd2, Cyria, Dab1, Ddah1, Dek, Dap3, Dlgap4, Dner, Dpy19l1, Dync1h1, Dync1i1, Dynll1, Dynlrb1, Eef1a1, Eef1g, Efnb2, Ehbp1, Eid1,
Eif1b, Eif3f, Eif4a2, Emx2, Enc1, Eomes, Erh, Ezh2, Fabp7, Fam98b, Fasn, Fat3, Fdft1, Fezf2, Fgfbp3, Flrt3, Fmnl2, Fnbp1l, Gabarap, Gap43, Gas1, Gas5, Gdi2, Gng3, Gramd1a,
Gria2, H2bc27, H3f3a, H4c3, Higd2a, Hivep2, Hmgb1, Hmgn1, Hmgn3, Hnrnpa0, Hnrnpc, Hprt1, Hsbp1, Hsp90ab1, Hspa8, Idh1, Idi1, Ina, Islr2, Jpt1, Kctd12, Kdm1a, Kif26a, Kpna2, Lamtor1,
Ldb2, Lmo3, Lpl, Lratd2, Lsm3, Lsm4, Fez1, Malat1, Map1b, Mapt, Mcts1, Mdk, Mef2c, Midn, Mki67, Mn1, Morf4l1, Mpped1, Mpped2, Mrfap1, Mrpl57, Mrps17, MT2A, Mtch1, Mturn,
Nap1l5, Nbea, Nckap1, Nckap5, Ndn, Ndrg4, Ndufa2, Ndufb4, Ndufb7, Ndufs3, Ndufs6, Nedd4, Nedd8, Nfia, Nfib, Nfix, Nin, Nme2, Nop10, Nrn1, Nsfl1c, Nsg2, Nudt3, Pcbp1, Pcbp2,
Pcna, Pdcd5, Phf5a, Picalm, Podxl2, Ppdpf, Ppia, Ppm1e, Ppp1ca, Ppp2r2b, Ppp4c, Prdx2, Prkar2b, Psmd14, Psmd6, Ptbp2, Ptges3, Ptma, Ptprf, Pttg1, Rac1, Ranbp1, Rbfox1, Rbm3, Rbmxl1,
Reln, Rpl22, Rpl23a, Rpl26, Rpl27a, Rpl28, Rpl38, Rpl4, Rpl6, Rpl7a, Rplp1, Rplp2, Rps15, Rps4x, Rps6, Rps7, Rpsa, Rrm2, Rybp, Satb2, Scg5, Sdhb, Sla, Septin5, Slc25a5,
Smarca4, Snap47, Snrnp27, Snrpb, Snrpg, Acat2, Sobp, Sorl1, Sox4, Sparcl1, Srsf4, Srsf5, Srsf9, Stk25, Stmn1, Stmn3, Stx7, Swi5, Sybu, Taf9, Tagln3, Tbcb, Tbr1, Tenm4, Tle4,
Tmem50b, Tmsb10, Tmsb4x, Tpt1, Trim2, Trim28, Tsen34, Tspyl4, Ttc28, Ttc3, Tuba1a, Tuba1b, Tubb3, Tusc3, U2af1, Ube2c, Ube2ql1, Ube2v1, Uba52, Ubl3, Uchl1, Uqcr11, Uqcrc1, Uqcrh, Vcp,
Vdac3, Vim, Wasf1, Wdr7, Xist, Yaf2, Ybx1, Ybx3, Ythdf2, Ywhae, Zbtb18, Zic1

Set: SETDB1 KO MOUSE GSE40296 CREEDSID GENE 31
Study: GSE40296
